BRD-K51313569_palbociclib_LNCAP_3_h_1.11_um
Homo sapiens, Harmonizome dataset LINCS L1000 CMAP Signatures of Differentially Expressed Genes for Small Molecules

Set type: small molecule perturbation
Association: gene-small molecule associations by differential expression of gene following small molecule perturbation
Measurement: gene expression by L1000 assay

Increased expression (35):
EFEMP1, ZNF91, TFF1, TAX1BP3, AKAP8L, RARRES1, ZNF185, H2BC5, KRT7, HBD, PXDN, LUM, KRT14, SCUBE2, CDC20, CA12, VPREB3, RAB29, PDLIM5, 1060P11.3, NPY1R, FBN2, KRT5, SFRP1, POSTN,
ANXA9, CLU, TFAP2B, TPD52L1, CXCL12, IFITM1, STC2, KRT15, PYCARD, AZGP1

Decreased expression (35):
ADAM28, ANOS1, AQP1, CCNE2, CDC25A, CXCL5, CXCL8, DTL, E2F2, EEF1A2, EMP1, GMNN, GREM1, HMG20B, HOXD1, HS3ST1, IMPA2, MEF2C, MMP7, NOTCH2NLA, NQO2, NR3C1, NTRK2, PCSK1, PRKD3,
PTCH1, RAD51AP1, RHOBTB3, RRM2, SFTPB, SMAD3, SPEN, TDO2, TOX3, WNT5A
